Gene list: BRD-A41692738_TGX-221_BT20_3_h_0.04_um
Species: Homo sapiens
Database: Harmonizome dataset LINCS L1000 CMAP Signatures of Differentially Expressed Genes for Small Molecules
Set type: small molecule perturbation
Association: gene-small molecule associations by differential expression of gene following small molecule perturbation
Measurement: gene expression by L1000 assay

Increased expression (32):
- ST6GAL1 (ST6 beta-galactoside alpha-2,6-sialyltransferase 1)
- STOM (stomatin)
- GARRE1 (granule associated Rac and RHOG effector 1)
- BHMT (betaine--homocysteine S-methyltransferase)
- WNK1 (WNK lysine deficient protein kinase 1)
- FAM107A (family with sequence similarity 107 member A)
- ITM2A (integral membrane protein 2A)
- BAMBI (BMP and activin membrane bound inhibitor)
- HILPDA (hypoxia inducible lipid droplet associated)
- PEG10 (paternally expressed 10)
- FCGBP (Fc gamma binding protein)
- RPS4Y1 (ribosomal protein S4 Y-linked 1)
- MTSS1 (MTSS I-BAR domain containing 1)
- EFNA1 (ephrin A1)
- MMP9 (matrix metallopeptidase 9)
- GLUL (glutamate-ammonia ligase)
- CADM1 (cell adhesion molecule 1)
- VSNL1 (visinin like 1)
- TSPAN6 (tetraspanin 6)
- CHI3L2 (chitinase 3 like 2)
- TMT1A (thiol methyltransferase 1A)
- GPX3 (glutathione peroxidase 3)
- AOX1 (aldehyde oxidase 1)
- EAPP (E2F associated phosphoprotein)
- SORL1 (sortilin related receptor 1)
- CEBPZ (CCAAT enhancer binding protein zeta)
- MFAP5 (microfibril associated protein 5)
- SQLE (squalene epoxidase)
- IGFBP5 (insulin like growth factor binding protein 5)
- CREB3L2 (cAMP responsive element binding protein 3 like 2)
- FGG (fibrinogen gamma chain)
- FBN2 (fibrillin 2)

Decreased expression (31):
1060P11.3, BST2, BZW2, CBR3, COL6A1, CTSZ, CXCL8, DNAJC12, DNTTIP2, DUSP4, EGR2, FOSL1, HBEGF, HPGD, IER3, IFIT1, JCHAIN, MMP7, NAV3, NELL2, NRIP1, PDHX, PHLDA2, POLE2, PTGDS,
PTX3, SCGB2A2, SRGN, TBC1D9B, UTP14A, VIM
